Arid4B Presents Essentiality Pten-Deficient GSE116668 1
Homo sapiens, Enrichr library RNAseq Automatic GEO Signatures Human

Study: GSE116668
Set type: genes differentially expressed between conditions of a GEO RNA-seq study

Up-regulated or higher (250):
ABCC3 ABHD10 ACKR3 ACOX1 ACSF2 ACSL4 ADCY6 ADD3 AEBP2 AGR2 AMIGO2 ANK3 ANKRD40 ANKRD42 ANKRD52 AP1AR AP4M1 APOL6 ARHGEF2 ARID4B ARL8A ASAP2 ATAD1 ATP2B1 BBOF1
BBS2 BHLHE41 BMF BRD3 BRPF3 BSCL2 BTN2A1 C5orf15 C6orf120 CABIN1 CAPG CASP7 CBS CCND1 CCNG2 CCNJL CD68 CDK19 CELSR1 CERS2 CERT1 CFDP1 CHAC1 CHURC1 CKS1B
CLCN3 CLDND1 CMTM6 CNNM4 CNOT9 COPS7A CORO2A CTHRC1 CUL5 CYP1B1 DENND4B DLG5 DNAAF11 DUSP11 EGLN1 EHBP1 ELK3 ENC1 ENSA ENTPD7 EPAS1 ETNK1 EXOC2 F2RL1 FAM107B
FLOT1 FOXA1 G6PC3 GALNT7 GDF15 GDI1 GLE1 GNAI3 GNG2 GOSR1 GPAT4 GPT2 GTPBP2 H1-0 HAS3 HDAC5 HELZ2 HGSNAT HMGN2 HOXA10 HSH2D IDH1 IFI44 IFI6 IFIT2
IFNLR1 IFT122 IFT172 IFT22 IFT56 IFT88 IGFBP4 IL11 IL23A INAVA IRF9 ISG15 IST1 ITGB1 JARID2 JDP2 KDM5C KDM6B KEAP1 KIF13A KIF3B LAPTM4A LBR LMBR1L LRG1
LSM14B MAFG MANEA MAP3K3 MARCKS MED1 MKRN1 MLF1 MOB1A MORN2 MPZL3 MRPL49 MSI2 MX1 MYEF2 NCAPD3 NCSTN NEK2 NET1 NFE2L3 NNMT NUPR1 OAS2 OAS3 OASL
OLFML2A ORAI2 P2RX4 PBX2 PBXIP1 PCK2 PECR PHGDH PIM1 PLAGL2 PLEKHM3 PLIN4 POLR2A PPAT PPP1CC PRDM4 PSAT1 PSENEN PSPH PTPRH PYCR1 PYCR2 RAB13 RAB14 RBBP8
RHEBL1 RHOBTB1 RHOBTB3 RIPK4 RNF168 RNF20 RNF38 RNF43 RP11-423H2.1 RPA1 RPS6KA2 RTF2 RTL6 S100PBP SDC2 SEMA4A SEMA4C SEPTIN2 SERPINE2 SERPINH1 SH3BP5 SH3PXD2B SH3RF1 SHISA5 SIRT1
SLC16A14 SLC1A4 SLC20A1 SLC35D2 SLC35E2B SLC45A3 SLC6A9 SLC7A6 SMAD2 SMIM13 SOAT1 SOD1 SOX4 SPIN1 STAT2 STK36 STMN1 STRA6 STRADB SUZ12 TARDBP TBC1D13 TCAF1 TCF7L2 TCTN2
TECPR2 THOC3 TIMP2 TM7SF3 TMEM87A TNS4 TPBG TRAPPC14 TRPV4 TXNIP UBE2K UGDH VAPB VASH2 VAV3 VEGFA VGLL4 WASF3 WDFY1 WDR19 XPO4 ZBTB39 ZDHHC20 ZFAND3 ZNF783

Down-regulated or lower (250):
CHPT1, UBE2V2, LRRC58, SMURF2, HECA, SPCS3, ASF1A, GOLM1, OAT, ZNF185, SCD, STK26, CORO1C, MIGA1, SELENOT, ADAMTS6, PGAM1, FGF5, DCAF6, MAPKAPK2, CCDC91, UBE2J1, MZT1, CHMP2B, TMBIM6,
HSP90AB1, DIO2, CDK6, DUSP3, ANKRD13C, KIF5B, NF2, PHTF2, GLIPR1, MAP3K13, GNB4, LMAN1, TFRC, IGFBP3, TIMCC, IL6ST, PSMG1, API5, ABRACL, BPNT2, PRKAG2, PGK1, AKIRIN1, ABCE1, TFPI2,
GPAT3, MRPL19, YES1, PRRG1, SLC50A1, PTK2, INIP, SOD2, FKBP1A, ATP1B3, NBN, MBNL1, UHMK1, EFR3A, ADK, RPL23A, HSPD1, REEP3, BLOC1S6, PDE1C, SELENOI, SLC16A1, BRCC3, STRAP, MAN1A1,
TWF1, KRT75, SLCO1B3, LCLAT1, BRI3BP, B3GNT5, PPIA, CYCS, TUBA1B, SLC39A10, ATP6AP2, NPM1, SLC35A5, UQCC6, NBPF8, GNG5, EFHD2, ARMC10, SYNCRIP, PRPS2, AP1S3, CDH1, CXCL1, LAMA4, TRUB1,
DEK, CNIH1, EIF1AX, CFAP97, RBM3, PABPC1, NCEH1, PDK1, CLDN12, MEMO1, FAM241A, BLCAP, SACK1A, ISCA1, PLK2, SCOC, LCN2, TSN, DSTN, RP2, PTDSS1, PDHX, TPI1, LDHB, DENR,
HIGD1A, ALCAM, URM1, CAV1, CD2AP, SPRING1, HSPA8, SETD7, ILRUN, SLC35F5, ABCB10, SLC16A7, SCML1, TMEM64, PITRM1, SERINC1, ERO1A, SLC67A2, EIF5A2, ZNF614, ASPH, POLR3G, IL1RAP, BTBD1, HMGA2,
HOXB9, STT3B, EIF4EBP2, PLS3, GPD1L, SLC30A1, GID8, RNF121, VDAC1, BNIP3, EI24, GOLT1B, ATP13A3, CNN3, GGCT, RFC4, GALNT1, CAV2, FBXL17, PAWR, RAP1A, MCAM, CARNMT1, ARPC1A, PLOD2,
CREG1, NUP58, LIPA, SLC35B1, PLAU, SLC39A8, NIPA1, SKA2, PLS1, DLD, CBFB, TMEM41B, PRRG4, TULP3, MIB1, PRICKLE1, IPO7, MAP4K5, ANXA2, UAP1, PA2G4, CLOCK, PABPC4, CHORDC1, TBC1D5,
RCN2, FAM162A, MSN, DCTD, DCUN1D5, CYP51A1, TMEM123, PALM2AKAP2, BMAL2, SHLD2, NAA15, SLC9A6, SSX2IP, BNIP3L, TMEM38B, TMEM237, CPOX, GNPNAT1, LDHA, PRELID1, HSD17B12, MAPK14, COX6C, UBE2V1, ATP6V1A,
OGFRL1, CTSC, PPIP5K2, IPMK, CHML, CD44, GBE1, WASHC4, SQLE, HS2ST1, RPE, ATP5F1B, TAB3, RAB1A, AREL1, TIPRL, ATXN10, CXCL5, AXL, PGRMC2, DSEL, NUS1, ITGB8, GXYLT1, PLAGL1
